Organism: Mus musculus
Source: BioGRID ORCS
Library: Brie (mouse) (CRISPRn, knockout, Cas9)
Format: Pool, positive and negative selection
Genes scored: 19674
Analysis: MaGeCK
Hit criterion: Score.1 (Beta Score) >= 0.1188 OR Score.1 (Beta Score) < -0.1893
Study: Liu Y (2022), PMID 36396656

Hits (3483):
Sars2, Slc25a26, Vrk1, Dohh, Fdxr, Qrsl1, Polrmt, Dhps, Fars2, Adat2, Fen1, Mrpl4, Ppa1, Grwd1, Prmt5, Mre11a, Hsd17b10, Tufm, Lars2, Ppp4c, Pnpt1, Wdr73, Atad3a, Mrpl53, Mtg2,
Pars2, Mrpl11, Mrps16, Wdr77, Ssbp1, Eif1ad, Pgs1, Aars2, Mrpl52, Twnk, Romo1, Ldha, Adat3, Aifm1, Rpl15, Eral1, Nsun4, Trub2, Mrpl57, Rad50, Rars2, Dap3, Tbca, Rps27, Mrps27,
Mrpl16, Rpl36a, Rpl32, Hspe1, Wdr12, Dph3, Pak1ip1, Elp5, Rpl36al, Mrpl20, Mrpl46, Rpl18, Snrpf, Mars2, Elp3, Rcc1l, Dis3, Hinfp, Tamm41, Mrps21, Lonp1, Supv3l1, Tefm, Timm13, Mrpl23,
Mbtps1, Mrpl55, Dars2, Atp5f1a, Mrpl39, Ddx55, Cul2, Mrps33, Nhp2, Polg2, Mrpl15, Dhfr, Tyms, H3c6, Med12, Nudcd3, Gnb1l, Ttc4, Mrps34, Fam98b, Myc, Mrpl43, Pgam1, Skic8, Psma6,
Mipep, Rpl29, Nars2, Wdr1, Rpl8, Mrps25, Mrpl54, Mrpl17, Nifk, Actr6, Rpl28, Ankrd49, Metap1, Rps28, Cycs, Mrpl40, Pkm, Wdr83, Gfm1, Dnm1l, Elp1, Mrpl38, Yeats4, Wdr5, Mrpl12,
Thap12, Timm50, Mocs3, Cwf19l1, Snrpd2, Mrpl41, Max, Dctn5, Aasdhppt, Mrps12, Sf3a2, Pabpc1, Cct8, Wars2, Rps25, Dnaaf5, Gm20604, Yars2, Nat10, Urm1, Sf3b6, Rfc2, Opa1, Dctn6, Lsm11,
Prelid1, Trmt61a, H3c13, Vars2, Rpl14, Hccs, Rps27a, Cdin1, Smc1a, Eftud2, Mrpl48, Mrps6, Mrpl14, Elp6, Tfb1m, Usb1, Rpl39, Slc30a9, Msto1, Mrps2, Hdac1, Mcat, Dis3l, H2bc11, Mtpap,
Dnm2, Eif3i, Pfdn5, Mrpl28, Emg1, Tfam, Vhl, Mybbp1a, Mrpl42, Rad9a, Cmtr1, Mrpl44, Ddx21, Zbtb8os, Hspa14, Tsfm, Nelfb, Mrpl47, Pwp1, Nop10, Dph6, Mios, Rps23, Iars2, Kif4,
Timm9, Rpl31, Get1, Mrpl3, Pnkp, Tcp1, Metap2, Rsl24d1, Hspd1, Mrps17, Dnajc2, Ciao2b, Rtcb, Mrto4, Ddx42, Actl6a, Chordc1, Telo2, Zbtb24, Rpl13, Thg1l, Naa15, Eif6, Oxsm, Tpt1,
Mrps11, Prorp, Gtpbp4, Tada2a, Ttf2, Gpi1, Prpf8, Triap1, Mrpl49, Gm5148, Dkc1, Mrpl10, Capzb, Tpi1, Ddx27, Nhlrc2, Tfb2m, Mrpl22, Dnajc11, Atpaf2, Gmps, Mrpl2, Atp5f1b, Rpl36, Steep1,
Ddx54, Ctu1, Lsm2, Mtg1, Mrpl33, Rps18, Mrps26, Samm50, Nelfcd, Tfrc, Rps4x, Riok1, Pmvk, Lig3, Pgk1, Phb1, Rnf20, Rps15, Rps13, Uba52, Psmg2, Mrps15, Pdcd11, Rps17, Bccip,
Wdr25, Mms19, Mrpl27, Prpf19, Exosc10, Rps7, Mtor, Mrpl35, Rpl7, Mrpl9, H3c1, Mrps14, Cars2, Ptcd1, Hnrnpl, Rpl24, Cct2, Ipo7, Hemk2, Itgav, Rpl7a, Prdm10, Rpl18a, Gfm2, Rnaseh1,
Trrap, Ctu2, Mrps18a, Cct5, Snrpd1, Lsm10, Ccnq, Cct3, Slc2a1, Rnf40, Scap, Rpl37a, Rpusd4, Eif3a, Rmp24, Mrpl45, Cct7, Orc5, Nsa2, Ggps1, Ppp1r8, Rpl7l1, Trmt10c, Rplp0, Nipbl,
Atp5me, Rtf1, Trmt6, Glmn, Pggt1b, Mtif2, Mrps30, Ska2, Mrpl19, Utp15, Rpl12, Mvd, Polg, Ccnc, Elac2, Urb2, Ssb, Bop1, Elp2, Orc4, Wdr82, Terf1, Ddx28, Las1l, Dynlrb1,
Snrpd3, Slc35b1, Oxa1l, Rrp9, Snrnp200, Itgb3, Tma16, Aamp, Mrpl36, Chd8, Phf5a, Dph5, Uqcrc2, Ncapg, Fntb, Timm10, Psmb6, Prpf38a, Rpia, Eef2, Mtr, Ybey, Mogs, Prmt1, Utp4,
Mak16, Rpl17, Phb2, Crls1, Rpl35, Uqcrc1, Rcl1, Lsg1, Mrpl37, D8Ertd738e, Gemin2, Mrps5, Uqcr10, Glrx5, Znhit6, Atp5pd, Dbr1, Dcaf1, Rps27rt, Dr1, Nudt21, Ascc3, Acly, Ppwd1, Cnot10,
Pomp, Pet117, Med10, Kif18b, Defa2, Mvk, Atp5mf, Mecr, Cdipt, Rpl35a, Psmb3, Gnl3, Rpl6, Kat5, Csnk2b, Polr2i, Hus1, Letm1, Imp4, H3c15, Rpl23a, Tbcb, Actb, Rpl37, Timm44,
Tars2, Rplp1, Nip7, Ogt, Rps26, Pyroxd1, Prc1, Wbp11, LTO1, Rps5, Zng1, Cenpo, Gnl2, Pa2g4, Polr2d, Mrpl13, Xrn2, Dhx35, Mterf4, Tgif1, Sf3b4, Cltc, Rpp25l, Tuba1b, Mrpl18,
Slc33a1, Yeats2, Eif4e, Dnajc9, Rpf2, Vmn1r149, Alg8, Mtrf1l, Ddx56, Copb2, Haus1, Cox20, Rpl10a, Eef1a1, Rps21, Tti2, Taf5, Mtx2, Tomm20, Ercc6l, Hscb, Aqr, Rps15a, Uqcc2, Naca,
Uqcrb, Ckap5, Alg6, Kti12, Rbm22, Smc6, Dph2, Atp1a1, Rpl26, Mrps24, Ptcd3, Rrs1, Spout1, Cinp, Fbl, Malsu1, Bptf, Noc4l, Sco2, Psmd3, Btf3, Mrps7, Rex2, Hmgb1, Mrps28,
Skic2, Chd4, Dhx33, Mcm4, Scd2, Cct4, Snrnp40, Cdc5l, Eif3g, Coa7, Srbd1, Smu1, Lsm6, Psmb4, Psma4, Ddx52, Brd4, Smc4, Ccnd1, Atp5mj, Mcm5, Ddx47, Rad51, Nop58, Pprc1,
Txn2, Timm29, Ddx11, Vbp1, Zfp600, Ddx49, Prpf4, Mrps35, Wrap53, Mat2a, Npm1, Ppp2r3c, Tuba1a, Gm2897, Gfer, Pfdn6, Ebna1bp2, Tmx2, Ppan, Ercc2, Tsen15, Gadd45gip1, Mrps18c, Pinx1, Septin7,
Psmd6, Rpl4, Impdh2, Snapc5, Gtpbp8, Pcna, Psmc5, Rpsa, Lsm8, Surf6, Imp3, Sco1, Coa6, Gm3500, Nucleolin, Mcm2, Rraga, Psmg1, Atp5po, Cdc73, Lamtor3, Rpl34, Ciao1, E4f1, Timm17a,
Ddx59, Prelid3b, Heatr3, Uqcc1, Copa, Mcm7, Mrpl30, Copb1, Tnpo1, Senp6, Rptor, Psma3, Gtf3c5, Sf3b2, Rpl21, Sdad1, Actr2, Utp25, Nop14, Fcf1, Tafazzin, Prkrip1, Nsf, Chchd4, Cox10,
Larp1, C1d, Coq8b, Gatc, Psma7, Tars1, Ccdc86, Wdr24, Rad17, Kdm8, Gm10406, Rbbp5, Tomm22, Tomm40, Rprd1b, Cap1, H3c2, Krr1, Polr1a, Dnajc8, Hspa9, Ogdh, Mterf3, Hk2, Nfs1,
Nop56, Atp5f1d, Pwp2, Vma22, Pfdn2, Xab2, Trmt112, Rnaseh2b, Noa1, Nol10, Ppie, Uqcrq, Taf13, Mrpl34, Pkmyt1, Ptpa, H2ac11, Osgep, Polr3f, Ttc1, Dhx8, Dclre1b, Gatb, Armc7, Arl2,
Mcm6, Eed, Mis18a, Vcp, Rheb, Dnaaf10, Esf1, Nubp2, Nr2c2ap, Ccnk, Fastkd5, Suz12, Tubb5, Ttc14, Isy1, Thap11, Tomm70a, Tsen54, Rps24, Srsf3, C1qbp, Mrps18b, Rps11, Cenpa, Rps3,
Dnajc24, Wdr18, Usp16, H3c3, Ap2m1, Med13, Psma1, Coq6, Polr2k, Top2a, Heatr1, Ppa2, Trit1, Zfp1009, Mdn1, Srfbp1, Atp6v1e1, Zfp991, Prpf38b, Cyc1, Ssu72, Dph1, Mrpl51, H3c14, Isca1,
Nle1, Sf3a3, Cept1, H2bc14, Mpdu1, Pdcd5, Taf1c, Ddx24, Nolc1, Mup16, Polr3e, Mrm2, Atp5mk, Atp2b1, Trp53rkb, Iars1, Rpl38, Gm14434, Orc6, Cox17, Mrrf, Zfp980, H2bc15, Cox19, Nae1,
Rps10, Ube3d, Rrp15, Stil, Skic3, Fsaf1, Orc3, Ndrg3, Sf3a1, Psmd2, Rpl9, Kars1, Top3a, Cox15, Mnat1, Polr3a, Mcmbp, Mau2, Polr2b, Pes1, Ftsj3, Nol6, Nrdc, Wdr36, Mettl17,
Zfp992, Eif2b4, Cpsf1, Dmap1, Alg10, Exoc7, Atp5f1c, Psmd7, Ube2l3, Ell, Mrps23, Rps20, Cdc7, Lrr1, Coq5, Pop5, Mup18, Zfp268, Foxa2, Atp6v1g1, Cactin, Wdr7, Abt1, Mrps9, Gtf3c1,
Psmd14, Mrpl32, Trmu, Psmb2, Fpgs, Fdps, Cops5, Pdpk1, Psmb1, Yme1l1, Vmn1r148, Dcps, H4c4, Cbfb, Cox7b, Mrpl24, Wdr43, Gnl3l, Gm14305, Gm5795, Top1, Mims1, Uxt, Rps29, Dimt1,
Utp6, Polr3d, Cdan1, Yrdc, Cdc123, Rhoa, Rac1, Cul4b, Mob4, Dhx36, Iba57, Nop9, Stard7, Wdr74, Med14, Taf1d, Cdc45, Nol12, Cenpu, Fkbpl, Rps2, Scd1, Cdc37, Mis18bp1, Arf1,
Gak, Arcn1, Cox6c, Med23, Nom1, Slc25a46, Elp4, Mtrfr, Med15, Mtmr2, Psmd1, Cenpm, Zbtb35, Coa5, Ptma, Polr2g, Psmb5, Ppp1r12a, Grb2, Rps12, Yju2, Polr1c, Cstf1, Spring1, Smc2,
Srd5a3, Gm5796, Ubtf, Cenpq, Trnt1, Haus8, Sbno1, Coq4, H2ac19, Mtif3, Pgd, Wdr59, Wdr4, Gon7, Grpel1, Dcaf13, Taf2, Taf1b, Sf3b1, Actg1, Timm22, Nsmce3, Nop2, Rpl23, Mup9,
Farsb, Hnrnpk, Psme3, Rad1, Kif20a, Cenpp, Ints6, Prim2, Qki, Eapp, Ctnnbl1, Rpl11, Rplp2, Skp1, Psmg3, Drap1, Rpa2, Ddx1, Dlst, Ppil1, Srrd, Tacc3, Exosc2, Csnk1a1, Slc7a5,
Cox11, Setd1a, Rnaseh2a, H4c8, Polr2j, Krtap5-3, Mrm3, Srsf2, Gm17019, Zfp143, Tfdp1, Psma5, Unc45a, Prpf3, Zpr1, Cebpz, Rpl10, Srrt, Ect2, Haus5, Exoc1, Utp20, Seh1l, Glrx3, Eif2b5,
Mrps10, Ubc, Rpp14, Wdr3, Kntc1, Smc3, Zfp534, Gins2, Tprkb, Mcm3, Dhx30, Gemin7, Taf3, Pmpca, Rrp36, Diaph3, Naa20, Mfap1a, Vmn2r38, Exosc9, Chchd1, Gm2026, Gpbp1, Gtf3c4, Dda1,
Rbm8a, Gtf2b, Gm4724, Tonsl, Nploc4, Mfap1b, Ncbp1, Crnkl1, Magoh, Arpc4, Rnaseh2c, AI597479, Hnrnpu, Exosc1, Vmn2r49, Rrp1, Oip5, Traip, Mtch2, Arhgap11a, Ubl5, Rbmx2, Nup54, Lsm3, Rsl1d1,
Exosc8, Pam16, Clns1a, Anln, Cpap, Tubgcp5, Incenp, Rbx1, Rpl30, Cript, Inpp5k, Rbm28, Fkbp1a, Birc5, Yae1d1, Psmd12, Nop53, Zmat2, Rps16, Mrps22, Isca2, Nop16, Fto, Acaca, Med19,
Lamtor2, Lamtor4, Trim28, Ndufa1, Ik, Naa50, Srp19, Vmn2r37, Psmc4, Zbtb11, Crcp, Tpx2, Gm14308, Rtn4ip1, Rps6, Rint1, Slc16a1, Med24, Ddx10, Mapre1, Rmp64, Mettl1, Atp5f1e, Noc3l, Ptbp1,
Rbm25, Mtrr, Uso1, Vmn2r42, Timeless, Eif3m, Vmn2r48, Eif3b, H2ac23, Dhx38, Gm10413, Pdcd2, Ufc1, Gtf3a, Bud23, Rps3a1, Prpf40a, Zfp511, Ewsr1, Hypk, Dph7, Plrg1, Paics, Dusp12, Cdk9,
Arhgef7, Cep120, Ap2s1, Psmb7, D830030K20Rik, Ttc27, Sacm1l, Srsf1, Wdr75, Elob, Vma21, Ino80, Cox16, Rfc4, Ccnb1, Lrpprc, Pop4, Uba5, Slc3a2, Uqcrfs1, Ska1, Wac, Pfdn1, Exoc8, Ranbp1,
Sod1, Vps4b, Vmn1r128, Naa25, Mfn1, Rad51c, Gtf2h4, Ptp4a1, Ndufaf8, Tubd1, Etf1, Cops6, Supt6, Scfd1, Tardbp, Racgap1, Nrf1, Zmynd8, H3f3a, Eif2b1, Mis12, Rragc, Cdc20, Vmn2r46, Caml,
Tiprl, Prepl, Atp6v1b2, Tada3, Gm14322, Med26, Fbxo5, Pafah1b1, Atp6v0d1, Tmem70, Ddx31, Pdss1, Cox5a, Pfdn4, Strip1, Mup8, Afg2a, Gemin8, Aatf, BC005624, Esco2, Sinhcaf, Ctr9, Rack1, Smndc1,
Taf6, Tsen2, Kif2c, H2bc27, Ncaph, Alg5, Serf2, Hspa8, Eif3e, Pcyt1a, Abce1, Gtpbp3, H2bc22, Psmc1, Ncbp2, Sass6, Haus7, Usp37, Vmn2r35, Nbn, Pelp1, Lamtor1, Ncapd2, Gemin6, Utp23,
Cdc40, Nubpl, Tbl3, Dolk, Polr3h, Pisd, Zbtb17, Vdac1, Mlst8, 9030624G23Rik, Vmn2r32, Rbfa, Exoc2, Srrm1, Aurkb, Smim26, Get3, Eaf1, Cep55, Ddx18, Dpm2, Cdk11b, Vmn1r183, Gm15107, H2ac4,
Set, Timm8a1, Atp6v1c1, Mboat7, Rps19, Cenpe, Dpagt1, Rbbp4, Bard1, Atl2, Taf10, Sec63, Mmachc, Rtraf, Vmn2r36, Dbf4, Ddx5, Mapk14, Tsen34, Pdss2, Adh7, Cdk12, Extl3, Thap1, Cmpk1,
Ipo9, Vmp1, Mphosph6, H4c18, Polr2c, Zfp933, Gm3558, Htatsf1, Larp4, Psmc6, Dnajc17, Vmn1r107, Brf1, Pkn2, Gtf3c3, Tfip11, Nufip1, Mad2l1, Naf1, Zfp593, Hsd17b12, Ndufs1, Pabpn1, Ppp1ca, Aars1,
Ctcf, Eif1ad7, Potefam3b, Nmd3, Znhit3, Vmn2r44, Btbd35f16, Kat8, H4c12, Ndufb9, Cep97, Ppp1r15b, Mcm10, H2ac18, Micos10, Cwc25, Riox2, Iscu, Txn1, Med31, H2bc9, Utp18, Zfp207, Pop7, Gapdh,
Pin1, Cox18, Gmppb, Casp9, Taf4, Copg1, Cox6b1, Thoc3, H2ac6, Or2y6, Mto1, Psmd11, Dpm1, Gm10220, Ints9, Cemip2, Cdca8, Mrpl50, Zc3h10, Vmn1r256, Taf7, Uba1, Rnmt, Acsl4, Dctn1,
Dpm3, Mettl16, Pdrg1, Rpl19, Ufsp2, Gm3488, Acad9, Gm5458, Mtres1, Actr10, Tbcd, Trpm7, Gm10665, Cdt1, Ganab, Smarca5, Rtf2, Smg7, Vmn1r126, Dnaja3, Mtrex, Sap30bp, Mphosph10, Psmd4, Ccdc137,
Btbd35f4, Gtpbp6, Brix1, Eif3j1, Dmac2, Zfp638, Eif3f, Anapc5, Coq2, Dpy30, Med18, Ext1, Btbd35f1, Arpp19, Atp2a2, Dapk3, Guk1, H2ac15, Urb1, Kif23, Ddx51, Vmn2r39, Psmd8, Sae1, Ndufa2,
4930555G01Rik, Fam32a, Sf3b3, Fosl1, Ruvbl2, H2bc7, Ngrn, Srp54a, Cox14, H4c11, Dcaf7, Srsf7, Rnasek, Pet100, Ccdc51, Polr1e, Polr1g, Tube1, Smad7, Zscan4c, Fdx2, Ecd, Tubg1, Supt16, Taf12,
Vmn2r41, Fbxw11, Rbm19, Cxxc1, H2ac8, Gtse1, Dync1h1, Elmo2, Adrm1, Usp36, Crk, Gm14393, H2ac24, Vmn1r143, Adnp, Rbmxl1, Trp53rka, Zw10, Mup6, Kat14, Orc1, Tcstv2c, Mrps31, Sdha, Taf8,
Rabggta, Aurkaip1, Copz1, Srp54b, Thoc7, Prpf6, Tubgcp2, Ccm2, Atp5mg, Srebf1, Actr3, Lsm7, Rpl3, Ndufa8, Vmn2r30, Elavl1, Ddost, Msantd5f5, Ubald2, Mpv17l2, Ndufs2, Pqbp1, Vmn2r40, Cep192, Alyref,
Eloa, Med9, Cradd, Hnrnpf, Btaf1, Tbrg4, Sec61a1, Ttf1, Nrde2, Blm, Pus3, Rad51d, Ndufv2, Ttc33, Ndufb4, Trmt5, Txnl4a, Ccar1, Zfp966, Gar1, Pfas, Supt4a, Sub1, Drg2, Rars1,
Espl1, Tubb2a, Flii, Krtap4-8, BC061237, Cherp, Sugt1, Zzz3, Iws1, Zwilch, Cirsr, Pdcd10, Ndufaf5, Ndufa6, Rabggtb, Msantd5f1, Sepsecs, Ndufa13, Tuba1c, H2bc13, Cep83, Eif1ad19, Akirin2, Med20, Setdb1,
Papola, Med27, Ndufa3, Hectd1, Gatad2a, Snrpe, Rock2, Cep350, Dtymk, Gtf2f2, Sdhb, Atp6v0b, Myh9, Coa3, Usp14, Ppfia1, Ufd1, Pola2, Sod2, Rbm47, Dhx16, Pold2, Arpc2, Rbbp6, Vmn1r258,
Nme6, Pum3, Ndufs7, Cep20, Mad1l1, Tmem126b, Gemin5, Plk1, Palb2, Msantd5f7, Cdk5rap3, Ints2, Gm15085, Hikeshi, Donson, B3galt6, H2ac22, Tinf2, Pdcl, Cox7c, Zfp931, Lce1c, Gm5797, Vmn1r257, Ash2l,
Atp6v1d, Lage3, Brd2, Vmn1r139, Vmn1r120, Ppp1r2, Gins4, Ppp1r11, Ccnl1, Atp6v1f, Rad54l2, Haus6, Eif1ad8, Vmn1r122, Map2k6, Amd1, Polr1f, Bms1, Cog3, Nopchap1, Ramacl, Cdca5, Speer4d, Rpl27, Cnot11,
Ndufaf7, Gtf2h1, Mcrs1, Polr3b, H2ac25, Gm6710, Cpsf2, Bak1, Ndufc2, Chmp2a, Krit1, Med30, Maml1, Vmn1r95, Bcl2l11, Or2y10, Tmco6, Pgls, Mesd, Rev3l, Atp5pf, H3c4, Ltv1, Vmn1r151, Lin52,
Or6c76, Dnajc13, Irf2bp2, Bap1, Krtap9-20, Tagln3, Usp39, Fam50a, Vmn1r114, Gm10778, Krtap2-20, Speer4b, Ufm1, Tcea1, Nup43, Snrpc, Ppil4, Vmn1r260, Trappc4, Dhrs7b, Rps23rg1, Mtfmt, Psma2, Psmd13, Speer4a2,
Cenpc1, Dhx15, Mtx1, Isg20l2, Kcmf1, Gm5935, Pfkl, Brf2, Cd2bp2, Prpf18, Apaf1, Slu7, Ep400, Uspl1, Potefam3a, Cog2, Sclt1, Slc31a1, Foxred1, Derl2, Krtap5-20, Abhd12, Gins1, Fignl1, Tbp,
Atic, Ndufb5, Yars1, Rttn, Grpel2, Rbm17, Hbs1l, Pik3r2, Bod1l, Xrcc3, Egln1, Zfp984, Slc25a32, Mthfd1, Ppp1r7, Eif2b3, Pold3, Mapk6, Kat7, Ftl1, Cd247, Taf11, Cep57, Spin2j, Ppia,
Snrpa1, Tomm7, Ndufb3, Slc7a1, Scgb1b7, Sumo2, Ttk, Krtap4-9, Nsun5, Ostc, Nsun3, Gm5891, Vmn1r91, Tex10, Chd1, Or2y1c, Acad8, Prr12, Hdac8, Rps6ka3, Tut1, Krtap9-21, Chuk, Ndufaf6, Hmgcs1,
Zscan4d, Rif1, Gm14496, Serbp1, Ireb2, H3c8, Srcap, Rpf1, Haus2, Sympk, Cd300ld4, Mbip, Arid2, Nkap, Exosc4, Xrcc2, Zscan4f, Rrp8, Zfp932, Dnlz, Hsp90b1, Foxa1, Timm23, Smtn, Cops2,
Pibf1, Gtf2h3, Ctdsp1, Gtf2h5, Ube2a, Klk1b5, Firrm, Napg, Phf20l1, Stoml2, Vmn2r33, Pidd1, Heatr6, Zfp967, Hlcs, Atrip, Eif4enif1, Alg3, Pus7, Ctps1, Vmn1r119, U2surp, Vmn1r94, Ahcyl1, Gm15127,
Amy2a2, Nsmce4a, Snapc1, Ost4, Gabpa, H2aj, Zswim7, Atp6v0c, Dmac1, Psg19, Hyou1, Vps13d, Scaf8, Sec22b, Ndufb8, Anapc4, Snap23, Haus4, Nkapd1, Txndc17, Eif3j2, Eif4a1, Topbp1, Ppat, Ccna2,
Hnrnpc, Cdc42, Erbb2, H3c10, Zwint, Bcar1, Ddi2, Rexo2, Spag7, Nsun2, Mrpl1, Mta2, Aurka, Drg1, Spdl1, Tdpoz5, Krtap5-4, Idh3a, Exosc5, Bcas2, Cox4i1, Parg, Dusp5, H4c2, Cyb5r4,
Atp23, Epc2, Pole, Eola1, Nfu1, Gm3411, Vmn2r29, Lsm5, Ddx20, Dbpht2, Rwdd1, Nvl, Dync1i2, Ppp1r3g, Or2y13, Pik3ca, Spcs3, H4c6, Adipor1, Brca1, Ccs, Tedc2, U2af1, Utp11, Ddx41,
Pcf11, Lce1i, Fxn, Ndufb6, Or2t49, Xpo4, Cluh, Cdk4, Gm6902, Coq3, Dmxl1, Stx4a, Ndufa10, Hmgb2, Fubp3, Spopfm2, Chchd2, Zbtb2, Snip1, Nbas, Uba3, Gm4567, Ccnh, Cwc15, Zfp987,
Numa1, Ywhae, Tm9sf3, Gm10408, Gm5934, Krt13, Txnl4b, Atf4, Zfp592, Atxn10, Kifc1, Alg2, Poc1a, Arpc3, Bub3, Vma12, Vmn2r31, Ciapin1, Gm10662, Myo19, Phf23, U2af2, Gab2, Rpp21, Ipo5,
Fasn, Gm6408, Vmn1r135, Farsa, Ptp4a2, Gart, Wap, Ptpn5, Mup1, Micu1, Sp3, Crkl, Tsr1, Cep85, Atr, Atm, Sp140l2, Upf2, Snw1, Vmn1r170, Ints3, Rft1, Hars1, Oser1, Ppp1r35,
Sp140l1, Chchd5, Odr4, Prkci, Ing3, Exosc3, Bcap31, Chil3, Rab6a, Ncapd3, Hmgb3, Faf1, Sart1, Ggnbp2, Ppp1r10, Or5p79, Hmgn2, Cd300ld5, Pcnt, H2ac20, Timmdc1, Srsf10, Slf1, Get4, Ndufa11,
Nckap1, Rps19bp1, Ddx3x, Or8k39, Odf2, Pop1, Exoc5, Lyrm4, Dctn4, Med7, Hdac3, Cwc22, Krtap5-2, Tmem242, Pdcl3, Uri1, Amy2a4, Nudcd1, Rps9, Or2y11, Ciao3, Rbm14, Nfyb, Cfap20, Smn1,
Tbc1d20, 4933427D14Rik, Krtap4-21, Amy2a5, Vmn1r100, Etv6, Pigw, Sf3b5, Ptk2, Arglu1, Fbxo22, Snapc4, Cenpk, Arih1, Vmn1r163, H4c9, Rasl2-9, Banf1, Hs2st1, Fbxo42, Exosc7, Cog4, Stat3, Ndufb11, Aurkc,
Vmn1r63, Krtap4-13, Meaf6, Pea15a, Zbtb7b, Ndufs8, Ola1, Myl12b, Cdc16, Skp2, Hdlbp, Stx18, Poldip2, Rpp40, Xylt2, Stx8, Sprr2a1, Ccp110, Hmgxb3, Vmn1r175, Ccdc187, Vmn1r125, Rhot2, Mib1, Ndufs3,
Myocos, Zfp982, Gng5, Rrp12, Ndufaf4, Nat9, Ehmt1, Or1e33, Qars1, Lias, Ikbkb, Nusap1, Gcfc2, Ofd1, Adar, Cyfip1, Paip1, Clasrp, Eif2a, Siva1, Rtel1, Tedc1, Eefsec, Polr2f, Nutf2,
Fnta, Lars1, Brpf1, Gtf2h2, Or5m11b, Pawr, Sos1, Kmt2a, 5730507C01Rik, Polr2m, Dusp11, Coa4, Zscan4b, Vmn1r121, Zcchc9, Orc2, Cog8, Wdr70, Vmn1r247, Or4k37, Gpatch1, Lsm4, Naa10, Vmn1r59, Cope,
Alyreffm7, Kpna2, Or2ak5, Mettl14, Brd8, Sin3b, Cdc26, Tcerg1, Vmn1r103, Prpf31, Cenpw, Or2y8, Erh, Tns4, Vmn1r79, Nadk2, Mtmr3, Ankrd11, Pmpcb, Acd, Cdv3, Or1e21, Smg6, Mybl2, Gins3,
Kdg4, Zfp526, Sirpb1c, Nlrp4f, Coil, Rangrf, Ddx46, Gm3604, Rlim, Ogfod1, Mgme1, Mup5, Cenpt, Gml, Rapgef1, Ppp4r3a, Pold1, Ckap2l, Vmn2r-ps158, Mettl5, Rasl10a, Zfp830, Pdcd6ip, Dlg5, Smc5,
Or9k2, Six1, Map3k14, Rpa3, Pak4, Scgb2b17, Ndufa9, H2ac13, Pitrm1, Hat1, Eif4a3, Map2k3, Ift74, Xbp1, Ndufb11b, Dgke, Hgh1, Stag1, Ccdc12, B3gat3, Or3a1c, Ccnt1, Hint1, Zranb2, Nfe2l2,
Timcc, Vmn1r253, Arf6, Fam53a, Cdk6, Pmf1, Gabpb2, Tmem11, Mapkbp1, P3h4, Setd1b, Tbc1d31, Ramac, Lce3b, Sap130, Higd2a, Gpatch4, Anapc10, Chek1, Recql4, Amd2, Ext2, Amy2a3, Hyls1, Ric1,
Kif15, Prmt3, Cks1b, Rsbn1, Krtap5-1, Etnppl, Usp17lc, Vmn2r62, Ykt6, Tcstv4, Mms22l, Bub1b, Rbm26, Or2y1f, Mrgpra1, Nsmce1, Syce2, Rnpc3, Cryba1, Cars1, Sprtn, Sult2a1, Ralgps2, Upf1, Myo1g,
Vmn1r244, Clspn, Gtf3c6, Gas2l2, Bub1, Ncdn, Ipmk, Scgb1b27, Uggt1, Rbm33, Atp6v1h, Tbrg1, Hnrnpa2b1, Ndufb7, Usp8, Or1e22, Lce1d, Selenom, Rnf113a2, Rab18, Cenpn, H3c7, Sec61b, Mga, Exoc6,
Myh13, Snrpa, Gcn1, Vmn1r181, Cmc1, 5031410I06Rik, Ptpn11, Pyurf, Sephs1, Otx1, Srpk1, Sf1, Ufl1, Timm10b, Pigk, Nabp1, Src, Cip2a, Ccnf, Ino80b, Rap1b, Cdk1, Trappc5, Igflr1, Or2w3b,
Efcab15, Ncbp3, Castor1, Dnajc5, Krtap9-1, Vmn1r113, Vmn1r167, Klf3, Clcnkb, Nsl1, Or5al5, Noc2l, Lmna, Cwf19l2, Pramel31, Sdhd, Bdp1, Kri1, Lce1a1, Rrp7a, Prps1l3, Nup58, Sirpb1a, Ptar1, Vmn1r101,
Or1a1b, Ubl5b, Tcstv5a, Rhot1, Shc1, Sprr2d, Ppp4r1, Vmn1r158, Eif4a3l1, Klk1b3, G3bp1, Slmap, Vmn1r57, Prim1, Zfp687, Vmn1r112, Ccdc34, Phldb3, Ube2d2a, Cop1, Speer4e2, Septin11, Alg12, Pttg1, Mup10,
Usp17la, Tmem208, Ppp1cb, Abca13, Pramel16, Anapc1, Slc25a37, Ecsit, Sdhc, Lce1g, Mapk8ip2, Msantd5f10, Or4f14d, Hnrnpab, Cd27, Or4a79, Mapkap1, Ess2, Klf13, Vmn2r45, Ubr4, Dennd2b, Sprr2a2, Scgb1b3, Dhdds,
Surf1, Kat6a, Rsad1, Actr8, Cep44, Slc26a11, Or1a1, Rest, Or52ab2, Ngdn, Rps8, Scgb1b20, Or2t43, Mup14, Or5as1, Or1d2, Lypd11, Obox3, Or9g20, Agl, Or5p62, Septin2, Ociad1, Psmc2, Cep152,
Rab1a, Ndufs5, Krtap5-5, Or2v2, Rdh9, Potefam3e, Alkbh8, Sez6, Defa36, Asb16, Stx5a, Thoc5, Llgl2, Slc43a2, Gns, Zfp970, Anxa2, Pus1, Gm4297, Or1j12, Or1p1c, Ptbp3, Actr5, Vars1, Ube2g2,
Mafg, B4galt7, Wdr33, Pycr1, Runx1, Wdpcp, Ndufab1, Eif1ad3, Ppfibp1, Msantd5f4, Pi15, Cep135, Ssna1, Usp30, Micos13, Or10ag54, Or8k16, Mup20, Kif11, Cenph, Ptrh2, Vmn1r129, Bax, Rpp38, Vmn1r243,
Rnf41, Akt2, Pigl, Cyp3a11, Zmiz1, 4933428G20Rik, Mkrn3, Exoc4, H2ac7, Sfi1, Kdm5c, Mettl25b, Ndufa5, Frrs1l, Nup62, Gtf2e2, Myo1c, Rpe, Cdk8, Rps6ka1, Krtap12-22, 1700018F24Rik, Rfng, Ppp3r1, Wdr48,
Tmem220, Idh3b, Uqcrh, Gars1, Taco1, Borcs5, Pramel51, Creld2, Slirp, Pigt, Vmn2r28, Pirb, Pramel27, Snrnp70, Pigh, Mrc1, Chaf1b, Ccdc134, Rmnd1, Gng10, Mbtd1, Slc36a2, Btnl9, Stt3a, Zzef1,
Lce1l, Rbm5, Gm5169, Fabp6, Tnrc6c, Kif20b, Arl16, Adss2, Lpcat4, Sec62, Vmn1r117, Sem1, Dnajc1, Rgp1, Alyreffm8, Ctc1, Ywhab, Cog1, Bbc3, Mtfr1, Kin, Mup19, Gm5150, Pigf, Or1ad1,
Rab3gap2, Dpp4, Rpl27a, Or8g21, Erbb3, Or2t46, Umps, Pigu, Polr2l, Spc24, Phf12, Gtf2e1, Arf4, Suclg1, Or2ag20, Ubb, Ndor1, Slc25a25, Efl1, Miso1, Vmn1r251, Fosb, Or5p69, Tubgcp3, Dazap1,
Alyreffm10, Snrpg, Aar2, Eif2b2, Ubl7, Rmi1, Slc25a51, Haus3, Ccdc43, Anp32e, Pstk, Lrrc46, Dedd, Or51h1, Vmn1r159, Gm13043, 4933430I17Rik, Lce1f, Spata21, Or8k28, Nek1, Slc38a2, Fbxo32, Gmnn, Pptc7,
Ccdc88a, Pla2g12a, Cd300e, Rhbdd3, Rbm12, Nelfa, Or2v1, Trmt13, Afdn, Nubp1, Lin9, Zmynd19, Mfap3, Nacc1, Prb1c, Gstm3, Or5p51, Gpn2, Ms4a19, Aagab, Or1x2, Pbrm1, Hnf1b, Bid, Igf1r,
Or4c11b, Mastl, Dus1l, Hmbs, Cep78, Tmem95, Gm1993, Med8, Or4k52, Jak1, Cpt2, Zranb1, Ctdspl, Zc3h15, Btbd35f28, Ppp5c, Or2y1g, Toe1, Polr2e, Psg28, Sik3, Vmn1r73, Carm1, Mettl3, Sox15,
Sergef, Zdhhc4, Raf1, Azin1, Rela, Or8k35, Smarcd1, Or2y14, Tmed4, Tmem69, Mroh2a, Gpaa1, Cytip, Vmn1r62, Foxn1, Zbtb7c, Or5k17, Defa30, Gspt1, Tubb4b, Ankrd50, Rere, Cep295, Cldn34b2, Dock5,
Hadhb, Slc9a2, Dnajb6, Immt, Mff, Pan3, Polr3g, Fnbp4, Vmn1r115, Or8h10, Trabd2b, Mettl13, Ndufaf1, Polm, Nlrp4c, Dipk2a, Bcar3, Alkbh1, Rhcg, Pigv, Cox5b, Npc1l1, Sh3gl1, Or10ak11, Polr1b,
Dnai2, B230217C12Rik, Rab3gap1, Chp1, Slitrk3, Or52m2, Nme5, Snx14, Smg5, Sike1, Arrdc1, Ppp1r1c, Casp3, Arhgef26, Aco2, Usp17ld, Ceacam18, Tm9sf2, Ucn2, Or5ak25, H4c14, Atp6v1e2, Bcl2a1d, Rtca, Cyb5b,
Gpx4, Med4, Rad23b, Psmc3, Fip1l1, Atad5, Thumpd1, Or8j3b, Zdhhc5, Ccdc39, Pou2f1, H2ax, Prcc, Cfap298, Med1, Rnf185, Phf2, Or4k49, Ndufb2, Zfp106, Zfp9, Endov, Ghitm, Fgg, Timm8b,
Med13l, Trim37, Bcl10, Ino80c, Mus81, 3110021N24Rik, Lrrc56, Jpt1, Rnf115, Srsf6, Chad, Slc25a36, Trim65, Bmp2k, Tex19.1, Gabpb1, P4hb, Or1j14, Eeig2, Zfp341, Trim47, Ten1, Rcc2, Fam120a, Vmn2r47,
Gm3415, Tra2b, Dars1, Pigs, Abitram, Ier3ip1, Urod, Hells, Vmn1r131, Itgb1bp1, E2f4, Msh2, CK137956, Mutyh, Garre1, Vapa, Or2y16, Or4k45, Bysl, Or8g20, Gpr17, Abcb7, Sec16a, Trpv3, Pax1,
Mtbp, Or2t47, Tmem41a, Ppp6c, Slc7a11, Cpd, Ehbp1, Nars1, Gm5114, Heph, Map3k20, Spag5, Slc25a19, Gosr2, Hpca, Cd14, Arl6ip1, Ap1s1, Osbpl2, Celf1, Brsk2, Vmn2r70, Or51q1, Otulin, Mki67,
Crip2, Pum1, H3c11, Htr1b, Uts2r, Uqcc3, Psmg4, Krtap4-20, Nol7, Epc1, Lipt2, Slc46a1, Mzt1, Ube2j2, Cybc1, Clcn4, Pcdh19, Apc, Pgap2, Serpina1d, Ak2, Vmn2r34, Sack1d, Irf2bp1, Coxfa4,
Slc25a14, Or4c109, Osbpl9, Peli1, Ppp1r1b, Ankrd13b, Eef1b2, Ankrd26, Mtch1, Pan2, Mrm1, Gm4836, Cdkn1c, Eif5, Cnot4, Fech, Eef1g, Sar1a, Amn1, Rhbdl3, H2az2, Chil6, Klk1b22, Mettl23, Cbx8,
Zfp287, Fcgr1, Ndst1, Rc3h1, Aff4, Med29, Or4f15, Hnrnpa3, Oas1f, Trappc3, Spty2d1, Scyl1, Cttn, Wars1, Pik3c2a, Cd79b, Nus1, Gm12185, Swi5, Mzf1, Or14c44, Nacc2, Atp6ap2, Sgo1, Vmn1r174,
Trappc1, Pja1, Gtf2ird1, Vmn1r168, Rap1gds1, Tmem150b, Or4c120, Or1e25, Nup214, Ccdc59, Card10, Rhog, Or13p10, Mterf2, Cyth2, Gal3st1, Nipsnap1, Proca1, Ap5s1, Enpp7, Lims1, Etv4, Syf2, Nfkb1, Rhoc,
Pdk2, Dhtkd1, Stum, Ipo4, Gstcd, Rbm34, Cyp2f2, Krtdap, Or5ae1, Plaur, Psd4, Tmem9b, Samt2, Strn3, Sun3, Omt2b, Erich6, Trmt10a, Dad1, Cfdp1, Alg11, Smyd5, Zfand1, Usf2, Dok5,
Phtf1, Kdm6b, Rdm1, Or4c105, Parp1, Timd6, Fmo1, Sack1h, Cdh4, Apol7b, Ndufb10, Fbxo38, Zfp781b, Rrp1b, Sh3bp5l, Gpn1, Coa8, Usp47, Vmn2r5, Canx, Serpina10, Egfr, Zmat4, Vmn1r241, Vmn1r138,
Slc66a2, Spem2, Osbp2, Gnb1, Terf2, Optn, Gm13278, Or14c41, Vmn1r173, Spmip7, Emsy, Or2y12, Paf1, Zfp965, Adcy1, Slc38a10, Rpusd2, Lypd10, Hectd2, Slc16a5, Agpat2, Cds2, Tmem186, Or9m1b, Spata31e4,
Zfp764l1, Tmem258, Clp1, Lif, Btbd35f13, Lrat, Raph1, Krtap4-1, Zfp574, Vmn1r60, Zfp954, Rbm45, Tnfsf10, Cdh6, Kansl3, Zfp706, Aatk, Scrn3, Or4c111, Vmn1r248, Usp15, Smarcad1, Oxld1, Pramel21, Renbp,
Vmn1r3, Cela3b, Or5g27, Osbp, Chct1, Cad, Tspan4, Usp1, Tmem235, Or52r1b, Clta, Efcab5, Alyreffm6, Rsph6a, Aida, H2al1f, Ptms, Lin7c, Riiad1, Pin1rt1, Sirt2, Cep43, Wfdc11, Dsg1a, Nlrp9a,
Rab37, Clcnka, Met, Vmn2r55, Lrrc45, Igsf10, Etaa1, Zmiz2, Or4k38, Dusp18, Ccdc77, H4c3, 2700049A03Rik, Actg2, Col23a1, Vps13c, Zrsr2-ps1, Hs3st3b1, Vmn1r56, Scgb2b12, Cutc, Tspan10, Bex4, Cd177, Oas1g,
Pigm, Gm525, 4921509C19Rik, Nup205, Agbl2, Gabra6, Odf2l, A430005L14Rik, Spink10, Mmgt2, Gpr65, Zdhhc12, Scimp, Paqr7, Qtman, Ubl4b, Ddx6, Fam171b, Or8k38, Cstdc2, Tshz1, Dhrs11, Dynap, Or1e23, Otol1,
Dld, Atp6v1a, E2f5, Or1j19, Map3k6, Pramel3a, Runx2, Klf9, Il36a, Vmn2r51, Camk2b, Fam161a, Krtap13-22, Wdr20, Wdr62, Cplane2, Fam117b, Krtap2-4, Sec11a, Nudc, Meikin, Or6c210, Rad21, Cct6b, Rexo4,
Rpusd3, Gcsh, Ankhd1, Ncapg2, Or8g37, Or9g19, Sms, Gm5592, Hnrnpd, Dhrs13, Krt28, Ccnl2, Snx27, Kctd2, Xpo7, Syap1, Suds3, Mbd2, Speer4e1, Krtap4-22, Rcvrn, S100a11, Rmdn2, Clpp, Eif3c,
Bbs7, Or6c35, Atp1b1, Vcam1, Scx, Or4c29, Crlf3, Fdx1, Rrn3, Flt4, Tmem18, Wbp4, Doc2b, Or14c46, Tollip, Gamt, Pitpnc1, Pex5, Slc25a1, Nsmaf, Tax1bp1, Bloc1s5, Cstf3, Ubn2, H1f2,
Or2i1, Tcirg1, Tnfaip8l1, Ddit4, Rarg, Nup37, Supt20, B4galnt2, Eif4h, Slc35a2, Cbl, Vps26c, H2bw2, Psip1, Inppl1, Cnn1, Or51a43, Ipo11, Clock, Dtnbp1, Glb1, Ranbp3, Foxj3, Aopep, Tmem120a,
Or10g3, Sun2, Sptlc1, Dhx29, Cnbp, Ncoa5, Emd, Zfp367, Epg5, Fam76b, 1810009A15Rik, Tmem63c, Khdc4, Yap1, Kctd10, Smg8, Birc2, Chmp7, Fam8a1, Or10h5, Ajuba, Otud6b, Ddi1, Rybp, Dgkd,
Wdr31, Grn, Jmjd6, Rfx3, G3bp2, Ier5, Pex19, Ldlr, Abcc4, Tagln2, Bbx, Vac14, Nfib, Nras, Map6d1, Ermp1, Atp13a1, Spred1, Itgb1, Phlda1, Tgfbr2, Slc45a4, Idi1, Krtap15-1, Kdm5a,
Abcd3, Arl15, Cdk13, Bag6, Cnot6l, Ulk1, Sys1, Snai2, Tle3, Armc5, Ncoa6, Kdm1a, Pcyt2, Cplx2, Nfatc2ip, Atg3, Sp1, C1galt1c1, Asf1a, Cnep1r1, Kdm2b, Serac1, Errfi1, Mdh2, Mbd1,
Tfap4, Ptges3, Srsf11, Bmpr1a, Denr, Psap, Plekhh3, Atp6v1c2, Pagr1a, Rtn3, Dpp9, Gnas, Stk38, Dcp1a, Sox4, Rbm12b1, Rmc1, Snrk, Ube2b, Bzw1, Bhlhe40, Mapk8, Vps50, Ift38, Akap14,
Gid8, Myl12a, Agps, Pdha1, Psen1, Igf2r, Ap3d1, H1f5, Def8, Srf, Srek1, Or8k17, Dgcr8, Dmtf1, Khdrbs1, Dusp28, Sap18b, Vps54, Zeb1, Wasf2, Pex6, Cnot3, Ints5, Far1, Pex10,
Usp34, Iqgap1, Vcl, Rpain, Or5ac16, Hsbp1, Srsf5, Csnk2a1, Eml4, Cul1, Ei24, Ints14, Brk1, Btbd9, Frs2, Sgf29, Mcts1, Gnpat, Grk6, Fxr1, Jtb, Nf2, C4b, Wnk1, Anks3,
Zfp395, Cflar, Fam133b, Mnt, Esrra, Casc3, Kdm3b, H1f4, Ap3b1, Casp8, Atrx, Supt3, Ssrp1, Bcorl1, Otub1, Abcf3, Snrnp48, Lyset, Sp2, Rcc1, Phf8, Map3k1, C2cd5, Pex3, Dcun1d3,
Atg10, Rer1, Vps37a, Kptn, Nf1, H2bc12, Dnaja2, Dgkb, Atg14, Sephs2, Xpo6, Ctdspl2, Ptpn12, Ints10, Pcnx4, Tada1, Ice2, Pex7, Ier3, Srp9, Npc1, Fam13b, Nup42, Setx, Aph1a,
Ncor1, Il2rb, Ccdc71l, Ap1m1, Smarcb1, E2f7, Ier5l, Supt7l, Dis3l2, Rnf2, Cops9, Rb1cc1, L3mbtl3, Phf10, Tk1, Klf5, Atg5, Itfg2, Nup35, Dcp2, Asf1b, Hes1, Akt1s1, Gsk3b, Memo1,
Phax, Tab2, Gnptab, Rnf19a, Ran, Eipr1, Map2k4, Zfp281, H1f3, Elof1, Sfmbt1, Samd1, Ppp2r5d, Rbck1, Dnaja1, Hsp90ab1, Zfp148, Anapc7, Taf5l, Tlk2, Samtor, Hnrnpll, Men1, Ppp2r5c, Prmt7,
Nxf1, Rxrb, Keap1, Rrm1, Hif1a, Ets2, Hapstr1, Hexim1, Resf1, Paxip1, Mphosph8, Ccz1, Snrpb, Smarca4, Sirt6, Kpna4, Nfix, Smg9, Edc4, Stard3, Patl1, Morc3, Tpr, Senp8, Nup188,
Cmip, Cap2, Prdm15, Cnot7, Ppm1f, Traf2, Ilk, Cnot1, Ints13, Rnf31, Prkra, Nrbp1, Tor1aip1, Ddx19b, Ncstn, Slf2, Fibp, Ets1, Bcor, Eloc, Pelo, Kics2, Cdk5, Map2k7, Tnpo3,
Ints15, Smad4, Cand1, Tmem209, Lztr1, Ubr2, Clk3, Sharpin, Cnot8, Pik3c3, Ubp1, Trip12, Taf6l, Mark2, Nono, Vps53, Eny2, Tsc22d2, Zfp277, Rab7, Carnmt1, Daxx, Ndc1, Eprs1, Mospd2,
Eif2s2, Lin37, Arih2, Senp1, Psenen, Ppm1g, Cbll1, Cabin1, Aaas, Cdca3, Ctdp1, Arid1b, Crebbp, Ube2h, Tbc1d7, Senp3, Tasor, Tmem201, Ss18, Reep4, Cdc50a, Snrpb2, Ube2r2, Ranbp2, Otud5,
Cramp1, Nfkbia, Xpo5, Faf2, Nup153, Dpf2, Stk11, Usp9x, Puf60, Pom121, Rbis, Szt2, Abhd16a, Rpl5, Clcc1, Zcchc4, Traf3, Fus, Stip1, Pcbp2, Slc7a6os, Ddx39b, Smarcc1, Ago2, Maea,
E2f8, Sap18, Ankrd52, Kpnb1, Prrc2c, Hira, Fzr1, Ddx19a, Cmtr2, Prrc2a, Pik3r4, Slx9, Lsm1, Ube2n, Dyrk1a, Wsb2, Vps51, Atxn7l3, Senp2, Lmnb1, Zfx, Cnot2, Pten, Kdsr, Smarce1,
Ahctf1, Rnf7, Bcl2, Csde1, Naa38, Naa30, Vps52, Xpo1, Eif3d, Marchf5, Wdr26, Mcl1, Kmt2d, Stag2, Fbxw7, Depdc5, Kctd5, Pdap1, Ube2f, Ypel5, Cul5, Klf6, Ambra1, Arid1a, Nprl3,
Nprl2, Strap, Naa35, Eif3h, Bcl2l1, Tsc1, Tsc2, Eif4g2

Screen: Increased/decreased drug resistance in 4292  KRASG12D/p53R172H, selinexor 0.33 µM
Genes with significant positive beta score show increased resistance to selinexor upon KO|Genes with significant negative beta score show increased sensitivity to selinexor upon KO
Cells: 4292  KRASG12D/p53R172H (Pancreatic Ductal Adenocarcinoma Cell Line)
Setup: Drug Exposure, 12 Days, selinexor 0.33 µM
Phenotype: response to chemicals
